HNRNPA3
Homo sapiens, CM4AI KOLF21J CRISPRi Gene Perturbation Atlas, Harmonizome

Up-regulated genes (207):
ABCC11 ADAMDEC1 ADORA3 AGAP2 AGXT2 AKR1B15 ALDOB ALLC ANAPC1 ANKRD2 ANXA7 ANXA8 APOA2 APOL3 AQP6 AQP7 AQP9 ARHGAP20 ARMH2 ASAH2 ATP5MGL BCL2L1 BFSP2 BNC1 C1orf50
C20orf202 C22orf42 C2CD4B C9orf152 CACNA1B CCDC27 CCDC42 CD8A CDHR4 CEACAM8 CERCAM CERK CFAP74 CFAP97D2 CFAP99 CHRNB3 CHST8 CIMIP4 CKM CLDN14 CLEC1A CNGB1 CNR1 CNR2 CPA3
CPNE4 CPO CRYAA CSAG3 CTAGE15 CXCL2 CYLC1 DEFB131A DEFB131B DEFB135 DIO1 EGR3 EN2 ERVV-1 FAM151A FAM168A FAM81B FAM90A24 FARSB FIBIN FNDC8 FOXI2 FPR1 FXR1 GJA10
GJC3 GLOD5 GOLGA6D GP1BA GPC1 GPR83 GSC GUCY2D GZMM H2AC17 HGS HHEX HHIP HORMAD2 HPR ICAM2 IFIT1B IL9R ISG20 ISL2 ITGB1BP2 JPT2 KCNJ15 KCNK9 KCNS2
KCNT1 LAX1 LGALS4 LGI1 LIX1 LOC122455342 LOC124906892 LOC124909439 LRCH1 MAEL MAFG MAGI1 MAGIX MAP3K7CL MID2 MINDY4B MIOX MLN MRPL17 MS4A7 MSANTD2 MTMR9 MTNR1B MUC15 NLRP1
NOG NTRK2 NUTM2B OR10A6 OR2L2 OR7C1 PAM PBOV1 PCDHGA12 PCDHGB3 PCLO PKD2 PLA2G1B PLCZ1 PNMA5 POC1B-DUSP6 PPP1R3G PRR14L PRSS55 PSG6 PSMA8 PTK6 QTMAN R3HDM4 RBP4
RDH8 REG1A RHEX RIBC1 RNF183 RSF1 RTL9 SAMD11 SBSN SCARF2 SDSL SERPINA6 SH2D1B SHOX2 SIGLEC7 SIX2 SLC22A10 SLC22A7 SLC25A19 SLC25A28 SLC25A31 SLC36A4 SMIM29 SPACA4 SPATA31E1
SPDYE11 SRPX2 STMND1 SUGP2 SULT1B1 SVOP SYNGR4 TARM1 TCF21 TIMELESS TLE7 TM4SF1 TMEM270 TPBGL TRAT1 TRHDE TRIM77 TTC24 TTC36 TYRP1 UBLCP1 VARS2 VSIG8 VSIR VTCN1
WFDC13 WNT9B XCR1 ZNF33A ZNF37A ZNF396 ZNF683
